Gene list: BF-76-AO03_0.1uM
Species: Homo sapiens
Database: Harmonizome dataset NIBR DRUG-seq U2OS MoA Box Gene Expression Profiles
Description: Dose=0.1uM, ML SA1 (Novartis, 2880983)
Link: https://pubchem.ncbi.nlm.nih.gov/compound/2880983
Set type: drug perturbation
Association: gene-drug perturbation associations by differential expression of gene following drug perturbation
Measurement: gene expression by RNA-seq

Increased expression (6):
BLVRB DAD1 RPL35 RPS29 LDHB UBE2T

Decreased expression (7):
SPOP, COPB1, DRC4, G6PC3, TGFBR1, PARVA, ATP2A2
